# CRCGN011_HEPG2_24H:N05

Organism: Homo sapiens
Source: Harmonizome dataset Carcinogenome Chemical Perturbation Carcinogenicity Signatures
Set type: small molecule perturbation
Association: gene-small molecule perturbation associations by differential expression of gene following small molecule perturbation
Measurement: gene expression by L1000 assay

furan 2.38 um perturbation at 24 h in HEPG2 (Carcinogenome)

Increased expression (22):
P4HTM, ABCC5, PPARG, RRS1, MAP7, PRR15L, SSBP2, DNAJB2, PMM2, MCCC2, PBK, HOOK2, CHAC1, NDC1, JADE2, CLDN15, SFXN1, PDE4B, ECT2, KRT8, IKZF1, LSG1

Decreased expression (93):
- GNAS (GNAS complex locus)
- POLR2I (RNA polymerase II subunit I)
- CDC20 (cell division cycle 20)
- NUP85 (nucleoporin 85)
- PCNA (proliferating cell nuclear antigen)
- UFM1 (ubiquitin fold modifier 1)
- C2CD5 (C2 calcium dependent domain containing 5)
- FBXL12 (F-box and leucine rich repeat protein 12)
- ST6GALNAC2 (ST6 N-acetylgalactosaminide alpha-2,6-sialyltransferase 2)
- DHRS7 (dehydrogenase/reductase 7)
- EIF5 (eukaryotic translation initiation factor 5)
- CCNB2 (cyclin B2)
- COX6B1 (cytochrome c oxidase subunit 6B1)
- ARID5B (AT-rich interaction domain 5B)
- SPAG4 (sperm associated antigen 4)
- TCERG1 (transcription elongation regulator 1)
- TBCB (tubulin folding cofactor B)
- SAP30BP (SAP30 binding protein)
- RPS5 (ribosomal protein S5)
- PSMD8 (proteasome 26S subunit, non-ATPase 8)
- RPS13 (ribosomal protein S13)
- RPL19 (ribosomal protein L19)
- RPL37 (ribosomal protein L37)
- CAPNS1 (calpain small subunit 1)
- KRT34 (keratin 34)
- RPS23 (ribosomal protein S23)
- EXOSC8 (exosome component 8)
- RPL30 (ribosomal protein L30)
- RPS27 (ribosomal protein S27)
- PSENEN (presenilin enhancer, gamma-secretase subunit)
- RPL41 (ribosomal protein L41)
- RPS8 (ribosomal protein S8)
- RPL12 (ribosomal protein L12)
- RPS18 (ribosomal protein S18)
- CHIC2 (cysteine rich hydrophobic domain 2)
- TPT1 (tumor protein, translationally-controlled 1)
- RPL23A (ribosomal protein L23a)
- EYA1 (EYA transcriptional coactivator and phosphatase 1)
- RPL7A (ribosomal protein L7a)
- RPL4 (ribosomal protein L4)
- JPT1 (Jupiter microtubule associated homolog 1)
- CETP (cholesteryl ester transfer protein)
- GTF2IRD1 (GTF2I repeat domain containing 1)
- RPS17 (ribosomal protein S17)
- RPS15 (ribosomal protein S15)
- RPL32 (ribosomal protein L32)
- ATRNL1 (attractin like 1)
- HLA-DMA (major histocompatibility complex, class II, DM alpha)
- EEF1A1 (eukaryotic translation elongation factor 1 alpha 1)
- PROSER1 (proline and serine rich 1)
- RPL27 (ribosomal protein L27)
- SUMO4 (small ubiquitin like modifier 4)
- RPL38 (ribosomal protein L38)
- FAU (FAU ubiquitin like and ribosomal protein S30 fusion)
- RPS12 (ribosomal protein S12)
- RPS4X (ribosomal protein S4 X-linked)
- RPL27A (ribosomal protein L27a)
- IDH3G (isocitrate dehydrogenase (NAD(+)) 3 non-catalytic subunit gamma)
- MRPL58 (mitochondrial ribosomal protein L58)
- RPL9 (ribosomal protein L9)
- PZP (PZP alpha-2-macroglobulin like)
- FCN2 (ficolin 2)
- HOXD10 (homeobox D10)
- UBA52 (ubiquitin A-52 residue ribosomal protein fusion product 1)
- ATP5PD (ATP synthase peripheral stalk subunit d)
- RPLP1 (ribosomal protein lateral stalk subunit P1)
- GRB2 (growth factor receptor bound protein 2)
- RPS19 (ribosomal protein S19)
- RPS16 (ribosomal protein S16)
- RPLP0 (ribosomal protein lateral stalk subunit P0)
- RPS3A (ribosomal protein S3A)
- MYLK3 (myosin light chain kinase 3)
- MMP25 (matrix metallopeptidase 25)
- RPL39 (ribosomal protein L39)
- SPAM1 (sperm adhesion molecule 1)
- GYS2 (glycogen synthase 2)
- GPATCH1 (G-patch domain containing 1)
- RPS24 (ribosomal protein S24)
- SGCA (sarcoglycan alpha)
- RPS2 (ribosomal protein S2)
- MMADHC (metabolism of cobalamin associated D)
- RPL18 (ribosomal protein L18)
- RPS10 (ribosomal protein S10)
- MVP (major vault protein)
- TMEM147 (transmembrane protein 147)
- RPS29 (ribosomal protein S29)
- NOP10 (NOP10 ribonucleoprotein)
- RPL34 (ribosomal protein L34)
- RPS15A (ribosomal protein S15a)
- FERRY3 (FERRY endosomal RAB5 effector complex subunit 3)
- SOX11 (SRY-box transcription factor 11)
- GAPDHS (glyceraldehyde-3-phosphate dehydrogenase, spermatogenic)
- ITGB1BP1 (integrin subunit beta 1 binding protein 1)
